Organism: Homo sapiens
Source: Harmonizome dataset NIBR DRUG-seq U2OS MoA Box Gene Expression Profiles
Set type: drug perturbation
Association: gene-drug perturbation associations by differential expression of gene following drug perturbation
Measurement: gene expression by RNA-seq

Increased expression (13):
- APRT (adenine phosphoribosyltransferase)
- RPLP2 (ribosomal protein lateral stalk subunit P2)
- UQCRC1 (ubiquinol-cytochrome c reductase core protein 1)
- MYL2 (myosin light chain 2)
- PITX1 (paired like homeodomain 1)
- MYH7 (myosin heavy chain 7)
- CD59 (CD59 molecule (CD59 blood group))
- MRPL34 (mitochondrial ribosomal protein L34)
- UBB (ubiquitin B)
- TBCB (tubulin folding cofactor B)
- ATOX1 (antioxidant 1 copper chaperone)
- PGP (phosphoglycolate phosphatase)
- APEH (acylaminoacyl-peptide hydrolase)

Decreased expression (8):
AP2B1, PCMT1, IFNGR1, CMTM3, BNIP2, RPS6, REXO2, RNASE1

Gene set: AB-96-JV50_10uM
Dose=10uM, Zafirlukast, Leukotriene CysLT1 (LTD4) Antagonists targeting CYSLTR1, CYSLTR2 (Novartis, 5717)
Link: https://pubchem.ncbi.nlm.nih.gov/compound/5717
